# CPC006 MCF7 6H-BRD-K89692698-160.0

Organism: Homo sapiens
Source: Enrichr library LINCS L1000 Chem Pert
Set type: genes differentially expressed after treatment with a drug or compound
Resource: https://clue.io/

Up-regulated or higher (23):
- ABI2 (abl interactor 2)
- ADRA2A (adrenoceptor alpha 2A)
- ALMS1 (ALMS1 centrosome and basal body associated protein)
- ANK1 (ankyrin 1)
- ASS1 (argininosuccinate synthase 1)
- BIRC2 (baculoviral IAP repeat containing 2)
- CAPN10 (calpain 10)
- CLASP2 (cytoplasmic linker associated protein 2)
- DCAF11 (DDB1 and CUL4 associated factor 11)
- ELP4 (elongator acetyltransferase complex subunit 4)
- ESR1 (estrogen receptor 1)
- FRS2 (fibroblast growth factor receptor substrate 2)
- GPER1 (G protein-coupled estrogen receptor 1)
- GRIK1 (glutamate ionotropic receptor kainate type subunit 1)
- GTF2H3 (general transcription factor IIH subunit 3)
- HIGD1B (HIG1 hypoxia inducible domain family member 1B)
- HIGD2A (HIG1 hypoxia inducible domain family member 2A)
- HMGA2 (high mobility group AT-hook 2)
- ITGA8 (integrin subunit alpha 8)
- ITGB1BP1 (integrin subunit beta 1 binding protein 1)
- PLXDC1 (plexin domain containing 1)
- PPIA (peptidylprolyl isomerase A)
- RAD50 (RAD50 double strand break repair protein)

Down-regulated or lower (4):
NALF2 ZMIZ1 ICAM1 TERF2IP
